Organism: Homo sapiens
Source: Harmonizome dataset CMAP Signatures of Differentially Expressed Genes for Small Molecules
Set type: small molecule perturbation
Association: gene-small molecule associations by differential expression of gene following small molecule perturbation
Measurement: gene expression by microarray

Increased expression (100):
- VCAN (versican)
- DOC2B (double C2 domain beta)
- IGFBP5 (insulin like growth factor binding protein 5)
- PDIA2 (protein disulfide isomerase family A member 2)
- GRIP2 (glutamate receptor interacting protein 2)
- GSTM5 (glutathione S-transferase mu 5)
- HTR2C (5-hydroxytryptamine receptor 2C)
- SAYSD1 (SAYSVFN motif domain containing 1)
- TNK2 (tyrosine kinase non receptor 2)
- SLCO1A2 (solute carrier organic anion transporter family member 1A2)
- SLC22A6 (solute carrier family 22 member 6)
- NAALAD2 (N-acetylated alpha-linked acidic dipeptidase 2)
- CELA3A (chymotrypsin like elastase 3A)
- GP5 (glycoprotein V platelet)
- CAMK2B (calcium/calmodulin dependent protein kinase II beta)
- CDK18 (cyclin dependent kinase 18)
- CDC14B (cell division cycle 14B)
- MED25 (mediator complex subunit 25)
- PSMB1 (proteasome 20S subunit beta 1)
- KCNJ8 (potassium inwardly rectifying channel subfamily J member 8)
- LSP1 (lymphocyte specific protein 1)
- CEL (carboxyl ester lipase)
- PCDHB11 (protocadherin beta 11)
- KCNJ4 (potassium inwardly rectifying channel subfamily J member 4)
- IL23A (interleukin 23 subunit alpha)
- VGLL3 (vestigial like family member 3)
- HLA-DMB (major histocompatibility complex, class II, DM beta)
- TFAP2A (transcription factor AP-2 alpha)
- ARHGEF28 (Rho guanine nucleotide exchange factor 28)
- HNF1B (HNF1 homeobox B)
- CXCR6 (C-X-C motif chemokine receptor 6)
- SLC30A3 (solute carrier family 30 member 3)
- PIPOX (pipecolic acid and sarcosine oxidase)
- COL1A1 (collagen type I alpha 1 chain)
- TMPRSS6 (transmembrane serine protease 6)
- DEFB126 (defensin beta 126)
- C8orf44 (chromosome 8 putative open reading frame 44)
- TUBA3C (tubulin alpha 3c)
- MYO15A (myosin XVA)
- EYA3 (EYA transcriptional coactivator and phosphatase 3)
- ALOX5AP (arachidonate 5-lipoxygenase activating protein)
- TAOK2 (TAO kinase 2)
- AIF1 (allograft inflammatory factor 1)
- GPR31 (G protein-coupled receptor 31)
- SHANK2 (SH3 and multiple ankyrin repeat domains 2)
- RUNDC3A (RUN domain containing 3A)
- ITM2C (integral membrane protein 2C)
- UBR2 (ubiquitin protein ligase E3 component n-recognin 2)
- KLK8 (kallikrein related peptidase 8)
- IL2RB (interleukin 2 receptor subunit beta)
- LAIR2 (leukocyte associated immunoglobulin like receptor 2)
- DYNC1LI2 (dynein cytoplasmic 1 light intermediate chain 2)
- PTCRA (pre T cell antigen receptor alpha)
- ITGB3 (integrin subunit beta 3)
- KIAA0319 (KIAA0319)
- IGLJ3 (immunoglobulin lambda joining 3)
- REC8 (REC8 meiotic cohesin complex component)
- MALL (mal, T cell differentiation protein like)
- BAAT (bile acid-CoA:amino acid N-acyltransferase)
- ZNF154 (zinc finger protein 154)
- GYPC (glycophorin C (Gerbich blood group))
- MAGEA5P (MAGE family member A5, pseudogene)
- SLC66A3 (solute carrier family 66 member 3)
- LILRB3 (leukocyte immunoglobulin like receptor B3)
- TRD (T cell receptor delta locus)
- NTS (neurotensin)
- RAB40B (RAB40B, member RAS oncogene family)
- MYO9B (myosin IXB)
- VWA5A (von Willebrand factor A domain containing 5A)
- HOXB5 (homeobox B5)
- TTLL7 (tubulin tyrosine ligase like 7)
- RERE (arginine-glutamic acid dipeptide repeats)
- KCNJ14 (potassium inwardly rectifying channel subfamily J member 14)
- MBD2 (methyl-CpG binding domain protein 2)
- OTOR (otoraplin)
- ZFP64 (ZFP64 zinc finger protein)
- PBXIP1 (PBX homeobox interacting protein 1)
- TAF7L (TATA-box binding protein associated factor 7 like)
- RAD52 (RAD52 DNA repair protein)
- ADAMTS13 (ADAM metallopeptidase with thrombospondin type 1 motif 13)
- MCFD2 (multiple coagulation factor deficiency 2, ER cargo receptor complex subunit)
- SLC1A2 (solute carrier family 1 member 2)
- TBXA2R (thromboxane A2 receptor)
- BCL6 (BCL6 transcription repressor)
- CLTB (clathrin light chain B)
- PTGDS (prostaglandin D2 synthase)
- CDC42 (cell division cycle 42)
- DYM (dymeclin)
- SSX3 (SSX family member 3)
- PAPPA (pappalysin 1)
- OPRL1 (opioid related nociceptin receptor 1)
- MUC3B (mucin 3B, cell surface associated)
- PCDHGA8 (protocadherin gamma subfamily A, 8)
- HOXA7 (homeobox A7)
- HFE (homeostatic iron regulator)
- PVRIG (PVR related immunoglobulin domain containing)
- EFNA5 (ephrin A5)
- TACSTD2 (tumor associated calcium signal transducer 2)
- SAMD9 (sterile alpha motif domain containing 9)
- FSCN3 (fascin actin-bundling protein 3)

Decreased expression (99):
- ABHD17B (abhydrolase domain containing 17B, depalmitoylase)
- ABL2 (ABL proto-oncogene 2, non-receptor tyrosine kinase)
- ACTG2 (actin gamma 2, smooth muscle)
- ACTL8 (actin like 8)
- AFAP1 (actin filament associated protein 1)
- ALOX15 (arachidonate 15-lipoxygenase)
- AP1S1 (adaptor related protein complex 1 subunit sigma 1)
- ARHGEF1 (Rho guanine nucleotide exchange factor 1)
- B3GNT3 (UDP-GlcNAc:betaGal beta-1,3-N-acetylglucosaminyltransferase 3)
- BAGE (B melanoma antigen)
- BFSP1 (beaded filament structural protein 1)
- BHLHE41 (basic helix-loop-helix family member e41)
- CBL (Cbl proto-oncogene)
- CCDC121 (coiled-coil domain containing 121)
- CCDC85C (coiled-coil domain containing 85C)
- CCNO (cyclin O)
- CDC42EP1 (CDC42 effector protein 1)
- CRYGC (crystallin gamma C)
- CYP17A1 (cytochrome P450 family 17 subfamily A member 1)
- DDX54 (DEAD-box helicase 54)
- DEF6 (DEF6 guanine nucleotide exchange factor)
- DNM3 (dynamin 3)
- DTX2 (deltex E3 ubiquitin ligase 2)
- EGFL7 (EGF like domain multiple 7)
- ERCC2 (ERCC excision repair 2, TFIIH core complex helicase subunit)
- ERCC6 (ERCC excision repair 6, chromatin remodeling factor)
- ERMAP (erythroblast membrane associated protein (Scianna blood group))
- GABRB2 (gamma-aminobutyric acid type A receptor subunit beta2)
- GLB1L (galactosidase beta 1 like)
- GNA14 (G protein subunit alpha 14)
- GNG4 (G protein subunit gamma 4)
- GTF2A1 (general transcription factor IIA subunit 1)
- H1-3 (H1.3 linker histone, cluster member)
- H4C4 (H4 clustered histone 4)
- HTR1E (5-hydroxytryptamine receptor 1E)
- IFI27 (interferon alpha inducible protein 27)
- IFI6 (interferon alpha inducible protein 6)
- IFIT1 (interferon induced protein with tetratricopeptide repeats 1)
- IFIT5 (interferon induced protein with tetratricopeptide repeats 5)
- IRF2 (interferon regulatory factor 2)
- IRF9 (interferon regulatory factor 9)
- KLHL21 (kelch like family member 21)
- KPNA5 (karyopherin subunit alpha 5)
- LARP6 (La ribonucleoprotein 6, translational regulator)
- LMNB1 (lamin B1)
- LOC157562
- LOC729164
- LSM14B (LSM family member 14B)
- LYPLA2P1 (LYPLA2 pseudogene 1)
- LZTS3 (leucine zipper tumor suppressor family member 3)
- MAFG (MAF bZIP transcription factor G)
- MAP3K1 (mitogen-activated protein kinase kinase kinase 1)
- MAP3K8 (mitogen-activated protein kinase kinase kinase 8)
- MTCP1 (mature T cell proliferation 1)
- MX2 (MX dynamin like GTPase 2)
- N4BP3 (NEDD4 binding protein 3)
- NACA2 (nascent polypeptide associated complex subunit alpha 2)
- NDRG1 (N-myc downstream regulated 1)
- NFKBIL1 (NFKB inhibitor like 1)
- OLFML2A (olfactomedin like 2A)
- PARP12 (poly(ADP-ribose) polymerase family member 12)
- PARP16 (poly(ADP-ribose) polymerase family member 16)
- PCDHB13 (protocadherin beta 13)
- PCDHB3 (protocadherin beta 3)
- PCSK7 (proprotein convertase subtilisin/kexin type 7)
- PDE8B (phosphodiesterase 8B)
- PGPEP1 (pyroglutamyl-peptidase I)
- PLCB3 (phospholipase C beta 3)
- PLEKHF1 (pleckstrin homology and FYVE domain containing 1)
- POLL (DNA polymerase lambda)
- PRKCE (protein kinase C epsilon)
- PRR14L (proline rich 14 like)
- PRSS16 (serine protease 16)
- RAB11FIP5 (RAB11 family interacting protein 5)
- RIGI (RNA sensor RIG-I)
- SLC12A8 (solute carrier family 12 member 8)
- SLC22A14 (solute carrier family 22 member 14)
- SLC52A1 (solute carrier family 52 member 1)
- SPINK5 (serine peptidase inhibitor Kazal type 5)
- ST3GAL5 (ST3 beta-galactoside alpha-2,3-sialyltransferase 5)
- SUV39H2 (SUV39H2 histone lysine methyltransferase)
- TMA16 (translation machinery associated 16 homolog)
- TMEM242 (transmembrane protein 242)
- TPCN1 (two pore segment channel 1)
- TPSG1 (tryptase gamma 1)
- TRIM21 (tripartite motif containing 21)
- TTF2 (transcription termination factor 2)
- TUBA3D (tubulin alpha 3d)
- UBQLN4 (ubiquilin 4)
- VEGFB (vascular endothelial growth factor B)
- WDR33 (WD repeat domain 33)
- XYLT2 (xylosyltransferase 2)
- YY2 (YY2 transcription factor)
- ZBED1 (zinc finger BED-type containing 1)
- ZBTB22 (zinc finger and BTB domain containing 22)
- ZNF286A (zinc finger protein 286A)
- ZNF552 (zinc finger protein 552)
- ZNF573 (zinc finger protein 573)
- ZNF701 (zinc finger protein 701)

Gene list: cyanocobalamin-4395
